Sodium Salicylate_A549
Homo sapiens, Harmonizome dataset Tahoe Therapeutics Tahoe 100M Perturbation Atlas

Sodium Salicylate perturbation in A549 cell line (Tahoe Therapeutics)

Set type: drug perturbation
Association: gene-drug perturbation associations by differential expression of gene following drug perturbation
Measurement: gene expression by RNA-seq

Increased expression (100):
FTH1 EPAS1 NRIP1 VCL ZSWIM6 INTS6 PDLIM5 HIVEP2 ABTB2 TGM2 CRIM1 TBC1D8 GNPDA1 PHLDB2 RFFL DUSP5 RNF145 USP3 RHCG BMP6 GPRC5A CEMIP AADAC SHB ST6GAL2
SOX9 SMAD3 VEGFA CCNL1 SERPINE1 FOSB KYNU DOCK5 NEDD4L FLNA FERMT2 LMO7 VEGFC SRGAP1 ETNK1 GFPT2 NABP1 NTN4 TSC22D2 NR3C1 ZC3H12C GALNT18 MPRIP MAP7 MCTP1
SEPTIN9 SPTAN1 AUTS2 ITGA3 APLP2 ZFP36 MAFK PLEC PMEPA1 MSN HERC4 RBPJ HSPA8 SLC2A3 IQCJ-SCHIP1 HELZ TRA2A OGDH UACA RPS2 ITGB4 HMGA2 FOSL2 CDKL5 TGFB1
SEMA3C PALLD LAMA5 MBNL1 ZMIZ1 MKLN1 WWTR1 MOSMO RSU1 ECT2 NHSL1 KDM6B WWC1 USP53 LOXL2 KANK1 DNAJB6 CAPRIN2 AGRN PM20D1 CNOT1 RNPS1 GPATCH2L KMT2E ARL5B

Decreased expression (100):
TMSB10, VIM, GAPDH, ACTG1, UBC, ANXA2, RPS27A, TM4SF1, PTMA, AKAP12, MT2A, CA12, EIF1, ENO1, AHNAK, RPS19, KRT81, AKR1C2, RPLP1, TXNRD1, RPS16, S100A6, TPT1, NPM1, HSP90B1,
HSPA5, RPL23, LDHA, FAM107B, RPS24, RPS6, MDM2, ALDH1A1, FLNB, OSMR, STAT1, RPS3, IGFBP3, HSP90AB1, ARL6IP1, ATP1B1, PGK1, RPL12, CANX, FTL, RPS13, S100A10, RPL26, SBF2, RPL37A,
NAP1L1, ASPH, IGFBP4, PKM, RPS8, PTGS2, RPL31, RAB1A, MT1X, ZMYND8, EFNA5, ITGB1, BASP1, TPM4, RPL4, KPNB1, CALM2, CYP24A1, EIF4A1, RPL35A, CD55, SLC35F3, BTG1, TMSB4X, RTN4,
RPL36A, KDM3A, SIPA1L3, RRBP1, USP34, PLOD2, NDRG1, TRIO, IFI6, AKT3, KRT7, YWHAE, JMJD1C, RPLP2, SLC38A1, RSL1D1, PNRC1, THSD4, RPL8, NAMPT, APP, IQGAP1, PARP14, CALU, ANXA4
